Medroxyprogesterone acetate_hTERT-HPNE
Homo sapiens, Harmonizome dataset Tahoe Therapeutics Tahoe 100M Perturbation Atlas

Medroxyprogesterone acetate perturbation in hTERT-HPNE cell line (Tahoe Therapeutics)

Set type: drug perturbation
Association: gene-drug perturbation associations by differential expression of gene following drug perturbation
Measurement: gene expression by RNA-seq

Increased expression (100):
FN1 SERPINE1 COL6A3 AKAP12 NALF1 TGFBI PAPPA HMGA2 MYO10 COL6A1 COL6A2 PRKG1 HIPK2 NAV1 GLIS3 LTBP1 LOXL2 EGFR GAPDH ITGA2 ABCA1 CD44 LIMS1 CD59 PDE3A
JARID2 EEF1G TRIO ADAMTS12 DCBLD2 TANC2 MAP4K4 ADAMTS6 CXCL8 LOX PDE4D ASPH ARHGAP22 LDHA PLOD2 ACTG1 HLA-B MMP2 EEF2 PDIA3 FRMD4A PGK1 OXR1 SFTPA2 ATP13A3
RAI14 INHBA NFE2L1 COL1A1 PRR16 CDH13 RFX8 AGAP1 ADGRB3 NRP1 PHC2 SPRED2 CAVIN1 TIMP2 FRMD6 NPAS2 MMAB EMP1 ITPR1 PLOD1 ITGB3 NOTCH2 CEMIP SAMD3 RUNX1
ABI3BP PITPNC1 PPFIBP1 EGR1 BNIP3 PALM2AKAP2 FBN1 MYADM FNDC3A SLC2A13 OSMR ADAMTSL1 HAS2 CLMP POTEF PLEC LOC112694756 SPARC IMMP2L MCL1 FTH1 ITGA11 ANO6 MYO1B ARB2A

Decreased expression (100):
VIM, HSPA5, HSP90B1, FTL, TMSB10, GOLGA4, PTMA, SPAG9, MT2A, ADM, STC1, MDM2, HSP90AB1, ARHGAP21, ARID4B, HERC4, UBR5, ALCAM, SOD2, EIF1, AP3B1, REV3L, RBM39, CALR, RBPJ,
BIRC6, HDLBP, HELZ, OGA, HILPDA, USP3, LCORL, MORF4L2, CALU, COL4A2, ARL6IP1, ITGB1, TAX1BP1, PIK3C2A, RPL31, CANX, KDM3A, RRBP1, SF3B2, PAN3, LMNA, NPEPPS, PRRC2C, ZCCHC7, RNMT,
YBX3, PTBP3, YBX1, NPM1, PFN1, RPS6, COPA, NAP1L1, COG5, TOP2A, DSCAM, GARS1, RICTOR, SEC31A, PHIP, MMP1, SEC23A, MAP3K2, EIF4A1, NUP58, MXI1, RPL26, RPS12, NBAS, TBC1D23,
SQSTM1, TAF1D, CLINT1, SRGN, NKTR, SRP54, RSF1, RPS17, GBE1, NDRG1, RPS8, FGFR1, NAMPT, GNAS, YWHAZ, LIMCH1, ZC3H11A, NAV2, WAC, KMT2C, SEC24D, SUCO, RPL5, RPS3, COPB1
